Gene list: RP11-417E7.1-ASO_G0223485_01-DEGs
Species: Homo sapiens
Database: Enrichr library FANTOM6 lncRNA KD DEGs
Set type: genes differentially expressed after knockdown, knockout, mutation or overexpression of the named gene
Resource: https://fantom.gsc.riken.jp/6/

Up-regulated or higher (1060):
CACTIN-AS1, GNL3, DNASE1L1, ZNF468, LOC105371824, GRIK5, TLCD1, URB1-DT, MAP3K9, SDE2, JRKL, MBD1, MIR4754, SERTAD3, PPAN, RPS2P32, CRIP1, SESN2, LOC652276, LGALS9, HOXB13, PSMB4, TOB1, GET4, DOLK,
HOOK2, SLC27A4, SNHG3, CXCL3, ESF1, C16orf46, MRPL44, PLEKHN1, THAP3, SACK1H, TVP23B, LINC01588, MGAT1, LINC00863, PSG4, KANSL1-AS1, ATP6V1G2, SAP30L, SLC34A3, ZC3H12A, RALGDS, MCHR1, NBEAP2, CARD6, APLP1,
PMAIP1, CCDC142, PURPL, ISG15, CACNB1, EPHA2, TEKT5, MAGED4, SLC39A1, PROCR, ETV3, SPSB3, ZNF396, RTL5, PRRG2, NMB, SNHG20, GPRC5A, SCG5, OXSM, COQ8A, IFI6, NAGS, KRT18, MAPKAPK5-AS1,
PARP10, STAP2, AIRIM, NOG, BBS12, CPEB4, TRIP10, TTC5, ARVCF, LYL1, DHRS1, PHOSPHO2, CATSPERG, NHLRC1, ZNF408, ACP6, HOXC4, CD36, LAGE3, RPS6KA1, GAP43, ZCCHC18, TMSB4X, DNAJB4, PTGER1,
LINC01629, PIERCE1, HAS2, PAPPA, GADD45A, GPAM, ATOSB, PLD6, MARCKSL1, RNF207, AAMP, ENTR1, ZNF225, MRPS31P5, RELT, RABL2A, ADAMTS7, BPGM, LZTS2, LOC102725254, POLG, IER2, TYMP, RNVU1-22, PCDH9,
P2RX6, QPCT, THBD, CES2, ARMC5, DUSP4, PRRT1, SIK1, OTULINL, TM4SF1, NINJ1, RNU4-2, GCC1, SLC67A1, CDR2L, SGK1, ZNF596, DVL1, POU2F2, ESM1, AFG2B, TSPYL2, AEN, KIAA2013, TMEM59,
PRKCD, SNHG11, TWF2-DT, MMP3, TYMSOS, SEC14L2, TTC34, BCAS2, TIGAR, SPAAR, SLC6A8, PTRH2, CSRNP2, IFI30, RPS4XP16, HCG25, RPL23AP82, DUSP5, GSTT2, PTGES3L, PGBD2, PRCD, RWDD2A, NAALADL1, ZNF28,
RNVU1-6, SNORD36B, IFITM1, RIOX1, NOXA1, RNU1-1, LINC01619, ERCC6L2-AS1, MIR762HG, RPL13AP20, HBP1, MAP1LC3B, DNAJB9, GDF11, YBX1, CRIP2, LRRC56, LOC101927702, CLBA1, TKFC, PARD6G-AS1, ZNF552, ROMO1, GPX1, ZC3H10,
MIR4492, ANKRD13C-DT, TMEM184A, TYSND1, TAF4B, ZMAT3, MAMDC4, CDK13-DT, KLHL24, TWNK, KIAA0040, CNNM3, TMEM150A, SLC41A1, ADCY4, SPACA6, EEF1A2, PLEKHA3, NKX3-1, GTF2E1, PSKH1, ROBO3, MPZ, SLC45A3, UTP3,
PHPT1, GDF15, NR4A3, ADPRHL1, SMPD2, PDF, RETSAT, USPL1, SNORA13, WDR73, YPEL3, RNVU1-21, FLVCR1, CD274, C11orf71, HSPA1B, ZNF20, FBXO32, CDC34, RAB2B, DNAJA4, SIRT7, SLC6A15, PPM1D, STXBP5-AS1,
ABHD15, PBXIP1, TIMM29, AIP, ATP6V1G2-DDX39B, RELL2, MED17, TTC14, SLC16A1, RAB42, RNF103, SLC3A2, PHC1, DYRK1B, ZSWIM1, BTG2, SERPINB10, TRMU, LINC00324, FAM43A, ACAP1, HELZ2, SNAI1, RHOF, HAGHL,
SERPINI1, PCF11, MIR3613, C21orf91, ZNF79, ATP6AP1-DT, UTP14A, SPNS1, OSBP, SLC22A17, TP53INP1, SNHG15, TMEM38A, COQ10B, RNU5B-1, TSBP1-AS1, ZNF175, ODAD3, HOXA3, VCPKMT, STING1, SLC31A2, RNU4-1, ZNF213, MGARP,
CHCHD10, TBKBP1, UQCC4, LOC105371348, DNAAF19, CHST2, DOK4, GLT1D1, BLOC1S2, CHPF, SULF2, TOPORS, PNMA8A, ISL2, MXD1, TNFRSF10C, ZNF513, PPP1R15B, AMACR, AFTPH, NYAP1, TBX6, DLG2, ZNF503-AS2, SEPHS2,
EME2, PPP2CB, THAP10, WDR81, PLAT, RILP, WASHC2FP, LGALS3BP, SPRTN, PRICKLE3, FEM1A, VIRMA-DT, TNS2-AS1, LINC01089, MOCS3, IP6K3, TMEM186, GAS5, EIF3J-DT, ZNF844, BRF2, LOC100996660, LNROP, OSBPL7, BDH2,
UNC119, EFNB1, RUSC2, GGT5, RDH10, ZNF768, TMEM240, TOB1-AS1, LINC00665, TPRG1L, TRIM3, CCDC9B, ZUP1, BEST1, GADD45B, FDXR, FBXO22, RENBP, SLC38A5, ADAMTS5, FGF11, GASK1B, ANKRA2, RPP40, PARP3,
MAFG, FOXO4, TMF1, SLC43A2, LOC101928160, THEMIS2, ZNF385A, CNFN, LINC02288, CCT6B, IRX2, TM7SF2, APOBEC3C, BAG1, MIR3677HG, ENGASE, DUSP1, SSC4D, ASH1L-AS1, TAMALIN, TRO, RNU1-18P, RBM48, LINC01291, SH2D2A,
UTS2B, IGFBP5, ABL2, RNF19B, FOS, TRAPPC6A, HOXA6, PLPP5, PDCD4, RNF208, FOXL2, C1orf122, EXOSC5, ACBD4, LINC01970, IGFBP6, NXF1, HRCT1, MZF1-AS1, ZFAND2A-DT, APOD, ZNF442, SEPTIN4-AS1, SLC25A19, CAVIN2,
ZNF783, PATL2, ADRB2, LOC100505915, NCBP2AS2, ACER2, SLC50A1, ACOX2, RNF44, ENDOG, YBX3, DBNDD1, RPP38, RASSF7, ERI2, IL11, ARL14EP, ASPHD1, NR4A1, DNAJC25, TOR3A, RPL32P3, ZNF526, TAF12-DT, ZBED8L,
CCDC117, CMAS, ARF4-AS1, ARRDC3, TNFAIP3, ASB13, LIAT1, APOE, DGKA, MEIOC, ATXN2-AS, NEU1, GGT1, CPEB2, SLC30A1, SIRT6, RIPK3, SESN1, RMND5A, TULP2, CXorf38, SST, POLD4, BLOC1S4, ACP3,
COMTD1, ATP6V0B, SLC4A11, DEPDC7, PRKD2, PRDM4, TYW3, LPIN3, PIM2, VPS18, ZNF646, HLA-F, TRIAP1, RUNDC1, ZNF692, UQCRHL, RNU5F-1, CAPN10-DT, CNNM4, KCTD11, FBXW7, NIFK-AS1, IRF2BP2, DKKL1, CSKMT,
ACP5, TMEM250, DPP7, RAB24, SENP8, UFSP1, NEIL1, SNORD84, DNTTIP2, HEXIM2, KISS1, TMEM102, ADGRG1, SLC66A1, LTK, OCIAD2, SNORD104, BBC3, IFIT3, ROGDI, ATG2A, DENND6B, AKAP17A, MKNK2, RNU1-27P,
DIMT1, ISG20, DHX58, ILRUN-AS1, XPC, TOB2, LOC105372435, TNFRSF10B, KIFC2, SNHG21, KTI12, GPR108, RPS8, MIR4664, PIDD1, ACTG1P24, MCOLN1, GRP, BORCS6, SEMA3B, PQBP1, DCUN1D3, RHOT2, ZNF425, GFUS,
LNCTAM34A, ZBTB39, ZFP37, ZBTB33, MAPK13, ICAM1, RFX5, LOC105371814, DMKN, NPL, VEGFA, NXNL2, SPR, PICK1, HMOX1, EPHA4, DDB2, SYNGR2, MBNL1-AS1, ZNF888, GAL, ZNF821, SNRK, TGFB3, DNAJC25-GNG10,
ISYNA1, ACY1, LOC644656, ZCCHC3, NYNRIN, AK3, GPER1, IFT20, ADAM8, MGC16275, APOC1, GCC2, ADAMTS4, INTS6-AS1, LOC107984450, GCLC, ZNF263, PPP1R3B, GIT1, TMEM242, ZNF436-AS1, PRDX5, MMP19, AKAP8, LDB1,
SNCG, LINC03011, MEX3A, NHERF2, SLC9A3-OT1, TNFAIP1, SNHG8, STK11, IL13RA2, THSD1, ZNF667, FAM76B, NIPAL1, CARD9, VPS37D, TSPAN10, PACRGL, YRDC, USF1, NBR1, BAIAP2, KCNJ8, HLA-K, CCR10, CTXN1,
CHMP1B, FKBP1B, SEZ6L2, CCNJ, HTR6, NUS1, NPAS1, MIER3, UNC5B-AS1, FTSJ3, EXTL1, MIR3190, LINC01816, CLP1, TSSC2, VAMP1, RUNDC3A, SRRM2-AS1, SRGN, ZNF669, PCDHGC5, INPP5K, EAF1, TNFRSF10A, ZBTB5,
BTBD10, FLAD1, NDUFA5, TRIB1, FRMD8, TRIM66, SLC25A44, DHRS3, RNF227, ATF4, IL12A, TNFRSF10D, FMOD, LYPLA2, PNPLA2, ERCC6, RPP25, LOC124904154, FAM220A, KDM6B, PHF23, CLDN7, LOC730101, SMURF2, TMEM132A,
MDK, LINC01376, CIART, TTC21A, STXBP2, SLC39A4, NEFH, ING1, CYB5D1, SEC61G-DT, ARRDC2, CCN3, EML2-AS1, CRTC3-AS1, ATF3, PTCHD4, ASB7, AVPI1, INKA2, MYLIP, SERPINB9, S100P, CPEB2-DT, LINC02987, GCHFR,
IRF7, ESRRA, CIB1, CROT, NFRKB, SPRING1, FBXL15, APOL2, CELSR3, RABL2B, MEPCE, MIR3189, ACTRT3, NDRG4, TRIM23, RRM2B, TNFRSF14, MTX3, NDST2, GGPS1, ANAPC13, FAM187A, BTG1, GCAT, LOC642361,
CDK5R1, SINHCAF, CRNKL1, KRT34, CA11, FNDC4, CBR4, GRIPAP1, ZBTB7B, ZNF185, GID4, ZNF195, GDNF, MARS2, SERP2, WASH2P, KAT2A, PRDM1, TRMT2A, FAM131C, ADPRM, RHEBL1, PIM3, SUSD6, C8orf58,
KIF27, SIRAL1, CTSF, DYRK3, RIPK2, CNOT8, PURB, NOP16, LINC02615, B3GNT8, PUS3, ZNF830, NOPCHAP1, PLCXD1, RPS27L, PPP2R5B, LIF, NR1D1, ZKSCAN4, CHRNB1, LAMC2, LOC93622, BLCAP, TBCC, HOTAIR,
CD2BP2-DT, ECE2, FAM174A, RSPH3, PER1, MRPL49, HES1, HSD11B1L, PSMC4, AP1G2, IRGQ, MIR191, MOAP1, P4HTM, DDX3Y, JUP, ANKRD53, SNAPC4, TRAF6, NOL6, TDG, AHSA1, HOXC11, ZNF225-AS1, EID2,
DLL4, RCC1, FUCA1, ENO3, ADAMTSL4, TRIM68, GEMIN7-AS1, PHLDA3, TAP1, GALNT15, MYD88, DPH1, NME3, TNFSF9, HAAO, TSC22D1, IMP4, IFIT2, SERPING1, RNU2-63P, RDH14, STX1B, N4BP2L1, PLXNB2, TRIM13,
PWWP2B, SPEN-AS1, IFNGR1, SNORA57, KLHL21, EI24, VAMP8, ZNF154, MIEF1, CSF3, EPS8L2, RN7SL521P, ZKSCAN8, FAM117A, SYF2, MDM2, MIR132, SERPINB2, ZNF570, RINL, DPH2, DRC10, PNPO, APOL3, B9D2,
KMT5C, JUNB, TST, BLOC1S3, CCNG2, HSPA1L, CDKN1A, HLA-A, TIMP1, SLC29A2, RCOR2, FLRT3, TUBG2, SH2D6, ATG4A, TRIM52, HIP1R, POLR1C, KAZALD1, SAP30L-AS1, SNHG25, ZNF740, THAP7-AS1, PINLYP, SLC16A4,
MAP3K7CL, DBT, LOC344967, HSD3B7, HEYL, SACK1C-AS1, AGTRAP, TGM2, CNBD2, ERN1, BMF, TNFSF13, ABHD8, ITGA7, NFKBIE, ZNF589, NABP1, ZNF345, UBE2Q1, FSTL3, ZNF23, CCL26, KHDC4, SAP18, KCNK1,
SERTAD1, MMP1, MT1A, DNAI3, SPATA18, TP53TG1, MIR3154, ZNF550, LINC00910, SAC3D1, DEDD2, CDK5, CRABP2, PLXNB3, OAS2, RAB3A, PRKAB1, LINC01270, RNU6-2, PITPNM1, CRIPT, KRT7, CDKL3, HYAL3, DLX2,
SUGCT, ZNF441, TENT5A, MAST4, ZNF490, ID4, KDM5C, LINS1, PEX16, EXOSC10-AS1, TAPBPL, IBA57-DT, MEF2D, CYBA, NFKB2, INPPL1, DHX34, FZD1, LOC100134368, RRAD, LENG8-AS1, PLTP, ARTN, ALKBH2, SNHG22,
KLHDC8B, RNU5E-4P, PRMT5, BHLHE40-AS1, TRIM35, CLIC3, LOC101927727, GPR157, RNF215, ZNF394, CEP19, LINC02381, DYRK3-AS1, INAFM1, ACOX1, FKBP4, RABGGTA, MIB2, COQ10A, CAMK1G, SLC12A7, HCG11, MIR22HG, CD163L1, TCEA3,
TRIM41, CCDC51, ZCWPW1, SELENOM, MAN1B1-DT, PENK, RPUSD2, FBXO6, ERF, DUSP6, TUT1, RSRP1, S100A3, INKA2-AS1, CAMLG, AP5Z1, LAPTM5, RNA5SP284, SLC25A45, SWSAP1, PSMD10, IRF2BP1, BRSK1, TP53I3, APBB3,
NAIF1, LINC00857, MIR137HG, PICART1, STOM, NAA80, LINC01679, MIR3188, ITPKC, TRMT10C, ISLR, EXOSC4, ZNF211, CYP2S1, TCEAL1, PLD3, HSPH1, SLC15A3, MAFK, EAPP, PTOV1-AS1, EIF4A1P4, DUSP10, AJUBA, HSBP1L1,
PIP5KL1, ZNF567, DGUOK-AS1, CLN8, PLK2, CLK3, CCT6A2P, TFPI2, INO80B, SPAG4, KLC2, ITGA3, ASB6, PCAT6, ZNF284, PLXNB1, CRTC2, SDCBP2, NOL3, TMEM238, ZNF296, RSBN1, FAM50B, ZNF224, KDM3A,
BCL2L11, OGFOD2, PGF, FSD1, PNP, FZD8, CBX4, LINC01732, LTO1, SURF2

Down-regulated or lower (1229):
FAM111A, PXMP2, CDCA4, AP3S1, WDR25, MND1, CDC25C, ZNF506, TCHP, CLTCL1, GMDS, HADH, ELOVL2, HOXD8, CLEC2D, NUP50, POLR1D, HAT1, IQCK, CLN6, ETFBKMT, SLIT3, MTMR2, ADGRA2, TPX2,
PHF2, FN1, STMP1, BACE2, LIN9, GFPT2, PIEZO2, USP54, TSPAN9, SFMBT1, PDSS2, COL5A1, NAALADL2, TCERG1, EPS15L1, BLTP1, QTMAN, RACGAP1, NEK6, DAAM2, KLHL2, ANKMY2, LPGAT1, VAV2, DDAH1,
CHMP6, CTDSPL, PABIR2, FAM171B, KIRREL3, NUP155, MAPK1IP1L, FOXM1, CBX5, SLC5A3, SLC1A3, FUS, DIAPH3, ZNF362, PRIMPOL, PCLAF, CDH4, PRSS12, BIRC5, MAP3K4, GRK3, LYPD6, GINS2, LOC122539212, VOPP1,
ZNF594-DT, HECW2, RRM2, RPL36A, AR, SEMA3C, ARMCX2, DSN1, NCOA6, ASXL1, SH3BP5, KIF9, RNF152, FZD7, EFR3A, E2F8, LRFN3, PDLIM5, CEP57, SUN2, GOLGA3, STRN, SCFD2, PC, EFNA5,
QKI, AKT3, DENND5B, GYPC, FAF1, GCSH, ZNF70, STON1-GTF2A1L, RHOT1, VIM, CDC42BPA, TCF7L2, LAMA2, RAD54L, CCNY, DDX11-AS1, CBX1, THADA, STIL, NAPA-AS1, PEX11B, ZFP28, PIMREG, VCL, INCENP,
FHL1, BARD1, MELK, SNX24, ZFPM2, COL18A1, PTGER3, TSEN15, ANO6, RSU1, GEMIN8, FAM110B, ZNF404, TUBA1A, APOO, MXD3, RARS2, SCFD1, WDR7, LINC00578, LSS, ABI2, GLI3, SLC12A2-DT, HOXA13,
ZEB1, CADM1, LOC374443, BUD13, MDFIC, CYTOR, CDK5RAP2, CIP2A, SLC2A9, SNTG2, TAPT1, UST, TMEM120B, HS6ST1, FANCL, LOC100506403, CEP97, OLA1, NOVA1, SFXN2, CENPI, SEMA5A, SFPQ, NRP1, USP3,
NUDT15, SPIDR, PPP2R5A, MATN2, ALDH1A3-AS1, SPIN4, ARHGAP21, TRHDE, GTSE1, ADD3, SEMA3D, TTLL7, STAG1, CERS6, HSPB3, CTNNBL1, AGPAT4, ANKAR, BMPR2, TTC7B, RRM1, EPS15, MYO9A, AP2A1, LOC100505715,
SCAI, H2BC21, CUEDC1, HS2ST1, VAPB, TLK1, COL21A1, CHST11, LMNB2, NVL, PAFAH1B1, SLC25A12, CAB39L, ERLIN1, ZNF624, SENP7, H1-4, DPYSL3, FAT4, KAT6A, FUT8, MCM5, LDB2, STK24, COQ2,
RNF24, MAP3K3, CXCL12, KIAA0586, NT5DC1, COA1, SCD, LMBRD1, NHS, CUL9, COL14A1, DLGAP4, GLRB, HDGFL2, LINC00467, GLIS3, ROBO2, UBE2E3, CTNNBIP1, MRPL48, NEGR1, CHAMP1, GALNT11, NTAQ1, WDR5,
MPDZ, MCCC1, PLCE1, ZFHX3-AS1, LRCH1, ATL3, HBS1L, PIR, ANGPT1, C9, AAK1, STX8, FAM20C, PIP5K1C, PBK, AHNAK, METAP1D, KIZ, TMEM47, RASSF3, PHKB, MRPS35, NUP214, PTPN21, DHFR,
NADK, NRM, PRIM1, RPL14, B3GLCT, RBM47, PTK2, STX2, RPL23AP57, ATP9B, MRTFA, KIF23, LIMCH1, CKAP2, CKAP5, DCLK2, PLEKHA8, STXBP6, IL10RB, IBTK, DNAAF9, ITPR2, TBCD, EXOC4, RBFA,
VDAC1, MAD1L1, SPPL2A, PTPRS, TMEM117, ZNF730, RXRA, TRIO, AK5, TBL1XR1, MAMLD1, BRD1, KATNBL1, PARVA, NUP43, DYM, IRAK1BP1, TEAD2, USP37, PTBP2, TUSC3, NCOA2, RPL21, STK32B, CRYBG3,
DNAJC15, SLC10A7, HIP1, ADK, ATAD2, IFT172, MIR99AHG, PRR16, TMEM168, MAML2, PLPP4, CDH11, LIMA1, USP5, POLA1, FBXO43, WDR76, CLTC, S1PR2, TSPAN5, NF1, C1orf21, ADORA2B, DPYD, COL12A1,
SIPA1L1, AFG1L, H2BC15, CFAP46, PIGBOS1, SLC25A43, PPP2R3A, PAQR5, SMCHD1, AGFG2, PIEZO1, PIM1, KIAA1217, ZDHHC3, RPL7A, SFXN5, GINS3, RBBP7, GAB2, CAMK1D, FGFR1, EML4, NHSL1, DOCK1, SNHG31,
DNAJC5, RPL11P2, CDCA8, FIP1L1, AGK, SUCLG2, ADGRL4, DYRK4, TTLL11, JAZF1, COMMD1, IPO11-LRRC70, CHPT1, SGCD, TMCO4, KREMEN1, STK39, C17orf58, NTM, STS, SDC4, DRC8, PALLD, DOP1B, PDS5A,
EEF1AKMT2, SLC25A40, PXK, NR2F2, NSD2, TAFAZZIN, SMPDL3A, FMN2, ABCC3, TLCD4, DOCK2, HEATR3, CSTPP1, PTPN9, STRBP, CFDP1, H2AC6, VTI1A, COMMD10, MID1, PRIM2, SHTN1, AP4S1, KATNAL2, PRPF39,
TOX, ARHGEF10L, ENOSF1, SLC39A14, ADAMTS3, CENPB, RGS17, GNB4, H2BC13, PRKG1, ARHGAP19-SLIT1, LHFPL2, ECT2, VPS13B, DNMT1, LRBA, UTP20, LIFR, DEPDC1B, DDHD2, ZNF700, ARMC1, ACOT7, SDC3, KLHL13,
OGFOD3, AGAP1, SARS2, NCAPG2, CDCA3, EP400, SPOCK1, ALYREF, ST3GAL3, GABPB2, STK3, HPF1, PARPBP, EHMT1, TNC, NEIL3, ACOX3, SCARB1, ALMS1, ASAP1, THBS1, CHD1L, PACS2, VSIR, COL24A1,
PABPC1, CHP1, GUSBP9, PRKAR2A, SCCPDH, RAB12, KCTD20, SSH1, GMEB1, BBS9, SBF2, ATP2A1-AS1, TMEM51, MTA1, DENND5A, ERGIC1, CENPH, MTA1-DT, TNFAIP8, AACS, AKAP13, PSRC1, RNF217, TBC1D9B, STARD3NL,
PASK, SASS6, DCP2, RTTN, CKAP4, NEMP2, ZBTB20, ARHGEF10, AVEN, RAD54L2, PLA2G4B, CEP85, CNTN3, ITPK1, FANCE, TOP6BL, MAN2C1, LRP5, AP3M1, ANXA6, YLPM1, CCDC80, TEDC2, SAMD4A, ZNF521,
SLC9A9, PCCA, ABCB7, KCNIP3, EP400P1, DAP, TPM4, ACTG1, CHD6, ZFYVE9, ARHGAP19, H2AC21, PTMS, IFT88, GPC6, FGD1, UMAD1, MGMT, OSBPL6, SKAP2, TNFSF12-TNFSF13, KNTC1, PPP2R3C, NIN, PKD1P6,
WNT2, IGF1R, RABEP1, ZNF655, TNKS, MEIS1, HK1, KSR1, HECTD2, SPECC1, SEPTIN9, TIAM2, TSHZ3, KDM2B, CD99L2, PAN3, UEVLD, TANGO6, KAT6B, GAS2L3, TMEM254, SLC25A3, ARL6IP6, SLC2A10, LIMS1,
TLK2, HNRNPDL, H3C12, ANK2, ZFYVE21, SNX6, LMO7, CAMK2G, TTLL5, ETS2, BMERB1, DIP2C, POC1A, MALL, PDGFRB, MXRA7, MAD2L2, NLGN4Y, ALG14, CENPA, KHDRBS1, TNFSF12, PRKACB, TKT, HECW1,
ADGRB2, DYNC2H1, APOLD1, MAP4, DEK, STX18-AS1, CACNA2D1, RAMP1, NFAT5, MARCHF6, PRPS2, PDK1, CEP112, TRPC6, NFASC, CNTRL, SESTD1, NPEPPS, TLCD4-RWDD3, GAS7, HTT, ELP4, GRIA1, CCDC85B, DCBLD1,
NR2F2-AS1, IP6K1, MYO1B, CCDC6, DAB2, LOC101927480, ANKRD36, OSBPL10, ITGB8, WIPF1, EEF1A1, TCF25, DCAF1, TRIM37, JPT2, USP25, CD83, PLEKHA5, RPLP2, CHSY3, R3HDM1, ITGBL1, SLC9D1, PRKDC, PCBP2,
CDCA7, TMEM71, ZNF85, WDR62, ODF2, LMNB1, DYNC1I2, OSBPL5, C5, SMARCE1, E2F2, ELOVL5, ABCC4, PCK2, SCML2, GPR176, UXS1, ATG4C, MCM4, STARD9, TMEM135, FBXL17, HERC1, DDX60L, MIR4435-2HG,
EXOC6B, KIF4B, NRF1, LMOD1, MPHOSPH9, TBCA, SEPTIN7P2, PHF19, GRIK2, H2AC11, ZNF385D, GPR137C, TTC39C, CTHRC1, KITLG, DCUN1D5, AMPH, HERC2P9, FAHD2A, SH3BGRL, ACTR3, RNF130, NDNF, ENOX1, CLIP4,
TMSB15B, GFRA1, DNAJC17, INTS3, MED13L, ARSB, PRKAG2, ELOVL6, SSPN, NRGN, CACNA1C-IT2, TMEM45A, ST6GALNAC3, POLR3E, TENM2, SIK3, HAUS4, SRGAP1, TCF7, BEND6, CIZ1, TIMELESS, PTPRJ, PAQR8, RAB15,
RBPMS, AFAP1, MYO1D, SGPL1, SCMH1, FN3KRP, KPNB1, RANGAP1, EMB, NUP35, LYRM7, BCL2, JMJD7-PLA2G4B, TBC1D5, PPARA, ZNF93, ZNF511, LEF1, PKMYT1, PPP6C, SCN8A, BICRA, ZFAND3, DTWD2, TBL1X,
RAD18, SLC25A21, NCAM2, PIK3CD, DDX60, ARL5AP3, CLIP2, PMM1, VEGFB, PARVB, LRRC20, ATF6, PUDP, NOD1, PTPRD, SFI1, CPNE2, MTARC1, CEP78, MXRA5, NDC80, GPD2, B4GALT2, CPXM2, GPSM2,
SRP9, RBMX, TMPO-AS1, DBF4, ZNF718, RNF150, CDC20, CPS1, NIBAN1, PXN, GJC1, CPED1, CCDC77, SMCO4, MTIF2, MAP3K7, ARNT2, LAYN, NLGN1, TTC28, DLG5, PITPNM2, CTNNA1, FBXO25, MCM3,
CNN2, DST, PIGU, CENPO, MICU1, RPS17, SRR, AUH, UTRN, USP13, OXCT1, PRKD1, IGFLR1, TRIM2, TLN2, IL18, ARB2A, N4BP2, KIAA1328, LRRCC1, NUBPL, NASP, GNA12, UIMC1, LYRM4,
RBL2, FRMD4A, RPA1, TOPBP1, SUPT3H, LARP1B, CCAR1, MCTP2, FAM168A, BICC1, MYH10, CWC27, BHMT2, COL8A1, ADAMTSL1, APPL2, GTF2IRD1, ACVR1, LOC105375519, PRUNE2, RAB28, CCDC88A, NUSAP1, ANLN, KIF4A,
RCOR1, LASP1, CEP63, THSD4, HPRT1, HSD17B11, CSMD2, SPAG5, UACA, SACS, RCAN2, PPARG, FBN2, AUTS2, NCAPH, NSMCE2, CELF2, MMD, GALNT2, NPHP1, NDE1, ANKRD44, ADAMTS12, XRCC1, TYMS,
NUP98, CENPF, DEPDC1, DNA2, STX17, SHMT1, SEL1L3, HS3ST5, KHDRBS3, ERBIN, PDE1C, SDHAF3, MIPOL1, ZNRF1, CSPG4, KPNA3, NAV2, MTCL2, PTPRG, YWHAZ, CD302, LIN7A, CENPM, IRAK3, CDYL,
CREB5, PDE5A, LRRK1, GLIPR2, ZFP36L2, PTBP3, RPL22L1, MEG3, OLFML2B, POC1B-GALNT4, DECR1, CLOCK, AGO3, REXO5, GNL3L, RBBP4, AGO2, LRRC42, LPP, MBLAC2, CMPK1, ATP11A, TGFBR3L, DCPS, NBAS,
MOXD1, MCM6, SPTBN1, ATP11C, PRDM5, PYROXD1, SLC9A6, RDX, TGFB1I1, ZNF280C, CEP70, LFNG, TENM3, RABGAP1L, ABCC1, DOCK7, RPS6KB1, PID1, USP46, NCOR1, SATB2, RGS10, DAB1, JHY, KIF2A,
HIBADH, FBLN7, MBOAT1, MSRB3, MAP2, ARMH3, MCTP1, TRAF5, TOX2, UBN1, UBE3C, HACD4, PRH1-TAS2R14, OXTR, LSAMP, OLFML2A, G2E3, EPAS1, MBNL1, DPH5-DT, KCMF1, UBE2T, RHEB, CCNA2, SEMA3A,
MYLK, SH3PXD2A, ATP9A, RNF144A, ALG6, PBX1, PARD3, VWA8, PTPN13, DDTL, TMEM131L, PPP4R1, CEP128, ACOT9, RBM5, FBLN1, IPO8, KCTD3, MEIS2, HMGN2, MAP2K5, DERA, PACS1, HNRNPH3, NUDCD3,
ZNF100, RHOA, TFDP1, NCAM1, CEP192, AMOT, EZH2, BMPR1B, MIR574, MAP2K3, ALCAM, TUBB, SKA1, CARMIL1, WDR70, STX7, COL6A3, IDE, CGGBP1, MAGI2, ATP1A1-AS1, DOCK3, ZNF575, ANO4, TXNDC5,
DHTKD1, CTDSPL2, ERP44, TNS3, CDH2, CDC14B, PEAR1, STAU2, DNAJC1, XPNPEP1, HJURP, CCDC167, EVL, CDKN2C, PLPP1, PEPD, OPCML, ZNF708, KIF16B, CRTC3, SIL1, RADIL, LONP2, RAB4A, ATXN2,
STAU1, UBE2R2, PPP2R5C, SERINC2, CLIP1, STMN2, ARFGEF1, CCDC92, MSRA, CHRM2, SMARCA1, MIR4444-2, WNT5B, H1-2, KCNMA1, SRPK1, ECSIT, ICA1L, LAMA3, PRRT2, PI4KA, TAGLN, UGGT2, MSC-AS1, MAP4K4,
YWHAH, CDKN2B-AS1, VGLL3, CASK, ALX3, PPP3CB, INPP5A, NKX2-6, ZFAND6, SLC25A35, PROS1, AGL, EIF2AK4, ZNF695, CAMK4, ATXN1, KCNT2, UBE2E2, GATAD2A, MYBL2, TRPC3, KIFC1, RBM6, NR2C2, SRPK2,
CDC42EP1, JMJD7, HELLS, SCLT1, NNMT, PNPT1, CDIN1, QSER1, PLEKHG3, KIF20A, RAB11FIP3, BNC2, FARP1, FANCI, MTX2, MITF, ZNF333, MAP3K20, NMT1, BCAT1, EPB41L1, ATXN10, USP16, SPPL3, STON1,
RANBP9, FANCA, MAP1B, EMX2OS, HSD17B12, ST6GALNAC5, MEF2C, H1-10, MYO9B, PRR11, BNIP1, SLC7A1, ANKIB1, ATP8B1-AS1, TRPC1, COQ5, SLC38A11, CNKSR3, PTPN14, RFC1, RIPOR2, ANO10, CWF19L1, AP3D1, SEPTIN2,
LGALS3, ZFP1, SYNE2, SREK1IP1, AKAP7, NCAPH2, SNED1, COG6, SND1, MCUB, ATP5F1A, ILF3, LARGE1, LHFPL6, ZNF407, NCAPD2, GULP1, CADPS, HRH1, TNFRSF19, TP53I11, AGTPBP1, SECISBP2, STK38, MTND1P30,
H1-1, CCBE1, CHRAC1, VPS50, MRPS6, SMS, DOCK10, SYT1, DHX32, SLC38A2, C3orf70, KIF13A, CHROMR, HMCN1, RNASEH2B, TET2, SEPTIN10, IGF2R, GSR, PAK1, MRE11, SKA3, H2BC12, KTN1, CDT1,
PBX3, CERK, CDK19, PDLIM1, EIF4G3, RPL11, NXN, GOLGA4, NF2, RPL36A-HNRNPH2, FAM114A1, SPATA6, SMC1A, ARHGAP33, ATRX, SLC8A1, UBE2D4, NPRL3, ABHD12, RGS7, BLM, DDX46, FAM111B, BCL7B, LIMK1,
FOXP2, FOXN3, NUP88, INTS15
